Gene set: CEP170
Organism: Homo sapiens
Source: Harmonizome dataset CM4AI KOLF21J CRISPRi Gene Perturbation Atlas
Set type: gene perturbation
Association: gene-gene perturbation associations by differential expression of gene A following perturbation of gene B
Measurement: gene expression by RNA-seq
centrosomal protein 170kDa. The product of this gene is a component of the centrosome, a non-membraneous organelle that functions as the major microtubule-organizing center in animal cells. During interphase, the encoded protein localizes to the sub-distal appendages of mature centrioles, which are microtubule-based structures thought to help organize centrosomes. During mitosis, the protein associates with spindle microtubules near the centrosomes. The protein interacts with and is phosphorylated by polo-like kinase 1, and functions in maintaining microtubule organization and cell morphology. The human genome contains a putative transcribed pseudogene. Several alternatively spliced transcript variants of this gene have been found, but the full-length nature of some of these variants has not been determined. [provided by RefSeq, Jul 2008] (NCBI Entrez Gene Database, 9859)

Increased expression (263):
PCDHGB7, CBX8, PPP1R14C, TUBA4B, TRPM2, PAX7, TMEM179, OVOL3, MMP3, PPEF2, RAD21L1, IL5RA, TIGD3, PCDHB6, HCRTR1, PLVAP, NR1H4, SDS, ATP1A4, ATP13A4, EBI3, MYOCOS, NOTCH4, FOXA2, SPAG6,
HORMAD1, SLC22A9, SKOR2, AADACL4, KCNU1, CENPI, MGAM2, HRG, FGF7, NPAP1, ZNF503, SCN2B, IGFL3, ITIH6, SGCA, TSGA13, ALB, MUC5B, AMDHD1, TRPV6, HAS1, ADAMTSL5, ACOT12, CD69, CLEC5A,
GMNC, ADAT3, ADH1B, MPL, LRG1, PCDH9, KCNJ1, DSG3, ASGR2, PBX4, ARHGAP36, MPO, SIGLEC7, OR5V1, CD6, CSNK2A2IP, ARX, PTH1R, HBG2, CAPN9, SPRR2B, FMO3, PDC, CEACAM5, IQCF3,
WNT16, H2BC1, SARS1, DERPC, CTXND1, H3-7, SMIM43, LHFPL7, LY6L, C13orf42, GARIN6, DUSP29, CCN6, GMCL2, IMPG1, HTR3E, GATA4, TEX101, IRF5, MTNR1B, NKX2-2, IZUMO4, ELAVL4, PRB1, C3orf80,
TAS2R5, NDRG1, ITK, NXPE2, THPO, KL, GPR132, ADPRH, CDKN2A, GDF10, OR2A14, CACNA1S, ULBP1, FCGR2A, IL31RA, TMPRSS11F, NUTM2F, KCNK9, DYDC1, RGSL1, ZNF541, WFDC6, TDRD10, LAIR1, C11orf16,
CPA2, TMEM132D, PHOSPHO1, DES, CARD9, CLEC4D, C5AR2, PRR15L, TBC1D26, TMIGD2, TCF21, SCGB1A1, KCNC2, MAB21L2, GABRR3, BCL2L15, NXF2B, MYADML2, SERPINB5, KCNA5, ESPNL, C22orf31, GALNTL5, KRTAP2-3, NCR3,
LYZ, PTPN22, TBXA2R, C2CD4B, LMOD2, TEKT2, TEKT1, GRIN3B, ANKS4B, CFAP47, SAMD7, BCL2A1, SLITRK6, SPNS3, IRX4, SYTL5, TMEM45B, FOXP3, VWC2L, STOML3, C10orf90, HS3ST6, GEMIN4, SHISA3, PADI6,
TTC34, SDSL, CLEC2A, KCNH3, HIGD1C, RHOJ, FGF10, CLCA4, EPN3, NR2F2, R3HDML, PXT1, CD8A, TWIST1, MEIS2, PI15, ZFYVE26, CDYL2, H2BC10, ATP2B4, DEGS2, CDKL5, SHISA9, SATB2, DLC1,
SETD7, HDAC6, KLK5, BROX, SH3BP4, SPPL3, SERPINF1, CALHM6, SLC2A9, CROCC, SCRT2, MAPK4, FBXO6, PDPR, KANSL1, NANOS1, GALNT17, NCOR2, ICA1L, LYPD1, SCN8A, COMMD3, LRIG2, PLA2G4A, NFATC2IP,
ULK4, TBC1D8B, RGMB, SPATA2L, BTNL8, INTS1, EPS8L1, FREM1, USP22, RDH5, MCM7, TERF1, ZNF532, RAD50, PCDH18, MAP2K7, CASZ1, NME9, SYNC, IQGAP3, EVA1A, ZNF75A, NPM2, UPK1B, RNF114,
F11, C11orf52, BAIAP3, ANKLE2, NLRP2, RDH13, RAB6B, ORC3, C5orf24, EFL1, LRP2, BLTP3A, SLC2A13

Decreased expression (126):
- MOG (myelin oligodendrocyte glycoprotein)
- SLC4A3 (solute carrier family 4 member 3)
- HRC (histidine rich calcium binding protein)
- RBM46 (RNA binding motif protein 46)
- NCAN (neurocan)
- SCNN1G (sodium channel epithelial 1 subunit gamma)
- LCP1 (lymphocyte cytosolic protein 1)
- CLCNKB (chloride voltage-gated channel Kb)
- PTK7 (protein tyrosine kinase 7 (inactive))
- B3GNT8 (UDP-GlcNAc:betaGal beta-1,3-N-acetylglucosaminyltransferase 8)
- KLLN (killin, p53 regulated DNA replication inhibitor)
- NRBP2 (nuclear receptor binding protein 2)
- NOS2 (nitric oxide synthase 2)
- ZNF396 (zinc finger protein 396)
- CALCA (calcitonin related polypeptide alpha)
- PCDHA6 (protocadherin alpha 6)
- CPB2 (carboxypeptidase B2)
- SPDYE6 (speedy/RINGO cell cycle regulator family member E6)
- BTC (betacellulin)
- PTX3 (pentraxin 3)
- SLC46A2 (solute carrier family 46 member 2)
- SULT1A2 (sulfotransferase family 1A member 2)
- HPCAL4 (hippocalcin like 4)
- GABRA1 (gamma-aminobutyric acid type A receptor subunit alpha1)
- TGFB3 (transforming growth factor beta 3)
- LYNX1 (Ly6/neurotoxin 1)
- FAM167B (family with sequence similarity 167 member B)
- SLC6A3 (solute carrier family 6 member 3)
- LCN15 (lipocalin 15)
- SLC6A1 (solute carrier family 6 member 1)
- CCDC38 (coiled-coil domain containing 38)
- MAPK11 (mitogen-activated protein kinase 11)
- CYP3A7 (cytochrome P450 family 3 subfamily A member 7)
- SIM2 (SIM bHLH transcription factor 2)
- TM4SF19 (transmembrane 4 L six family member 19)
- H3-3A (H3.3 histone A)
- LOC124906010 (uncharacterized LOC124906010)
- CALY (calcyon neuron specific vesicular protein)
- LSMEM1 (leucine rich single-pass membrane protein 1)
- NFASC (neurofascin)
- GABRD (gamma-aminobutyric acid type A receptor subunit delta)
- RELN (reelin)
- ZPBP (zona pellucida binding protein)
- CDHR4 (cadherin related family member 4)
- GAGE10 (G antigen 10)
- ALDOB (aldolase, fructose-bisphosphate B)
- SLC2A11 (solute carrier family 2 member 11)
- ANKRD31 (ankyrin repeat domain 31)
- RDH14 (retinol dehydrogenase 14)
- PLK1 (polo like kinase 1)
- MCCC1 (methylcrotonyl-CoA carboxylase subunit 1)
- RPS27L (ribosomal protein S27 like)
- CTNNAL1 (catenin alpha like 1)
- MAOA (monoamine oxidase A)
- CELF4 (CUGBP Elav-like family member 4)
- EXOSC3 (exosome component 3)
- SP140 (SP140 nuclear body protein)
- PHACTR4 (phosphatase and actin regulator 4)
- SLC4A11 (solute carrier family 4 member 11)
- TTC33 (tetratricopeptide repeat domain 33)
- NEMF (nuclear export mediator factor)
- PCDH19 (protocadherin 19)
- PABPC4L (poly(A) binding protein cytoplasmic 4 like)
- ADRA1D (adrenoceptor alpha 1D)
- FAM43A (family with sequence similarity 43 member A)
- EBNA1BP2 (EBNA1 binding protein 2)
- NACC1 (nucleus accumbens associated 1)
- BRD10 (bromodomain containing 10)
- ZC3H6 (zinc finger CCCH-type containing 6)
- PROSER1 (proline and serine rich 1)
- RPL7 (ribosomal protein L7)
- TOR1AIP2 (torsin 1A interacting protein 2)
- NDUFS8 (NADH:ubiquinone oxidoreductase core subunit S8)
- PPARGC1B (PPARG coactivator 1 beta)
- SIRPA (signal regulatory protein alpha)
- ASPN (asporin)
- TCEANC (transcription elongation factor A N-terminal and central domain containing)
- GCN1 (GCN1 activator of EIF2AK4)
- ZFYVE9 (zinc finger FYVE-type containing 9)
- CRYBB1 (crystallin beta B1)
- ARID5B (AT-rich interaction domain 5B)
- BNIP2 (BCL2 interacting protein 2)
- DCAF13 (DDB1 and CUL4 associated factor 13)
- SBK1 (SH3 domain binding kinase 1)
- ZDHHC4 (zDHHC palmitoyltransferase 4)
- DRC2 (dynein regulatory complex subunit 2)
- PTMA (prothymosin alpha)
- RSPO2 (R-spondin 2)
- DLEC1 (DLEC1 cilia and flagella associated protein)
- HTRA3 (HtrA serine peptidase 3)
- RFTN2 (raftlin family member 2)
- HMGB2 (high mobility group box 2)
- MIMS2 (mitochondrial inner membrane structural 2)
- UTP14A (UTP14A small subunit processome component)
- LTC4S (leukotriene C4 synthase)
- CDK10 (cyclin dependent kinase 10)
- DYNC1I1 (dynein cytoplasmic 1 intermediate chain 1)
- SLC15A2 (solute carrier family 15 member 2)
- CHML (CHM like Rab escort protein)
- TEX15 (testis expressed 15, meiosis and synapsis associated)
- RNF182 (ring finger protein 182)
- ROBO3 (roundabout guidance receptor 3)
- CEP170 (centrosomal protein 170)
- RTN1 (reticulon 1)
- ACTR1A (actin related protein 1A)
- TXNL4A (thioredoxin like 4A)
- WDR17 (WD repeat domain 17)
- TRUB2 (TruB pseudouridine synthase family member 2)
- ATAD5 (ATPase family AAA domain containing 5)
- NSMF (NMDA receptor synaptonuclear signaling and neuronal migration factor)
- EEF1E1 (eukaryotic translation elongation factor 1 epsilon 1)
- KIRREL2 (kirre like nephrin family adhesion molecule 2)
- PRKAA2 (protein kinase AMP-activated catalytic subunit alpha 2)
- NAPG (NSF attachment protein gamma)
- DDR2 (discoidin domain receptor tyrosine kinase 2)
- PSMA3 (proteasome 20S subunit alpha 3)
- BET1 (Bet1 golgi vesicular membrane trafficking protein)
- ATG14 (autophagy related 14)
- EIF3A (eukaryotic translation initiation factor 3 subunit A)
- UNC119 (unc-119 lipid binding chaperone)
- TRA2A (transformer 2 alpha homolog)
- PRIM1 (DNA primase subunit 1)
- RPS15 (ribosomal protein S15)
- SGMS1 (sphingomyelin synthase 1)
- SLC52A3 (solute carrier family 52 member 3)
- POLR2H (RNA polymerase II, I and III subunit H)
